CPC020 PC3 24H-vorinostat-10.0
Homo sapiens, Enrichr library LINCS L1000 Chem Pert

Set type: genes differentially expressed after treatment with a drug or compound
Resource: https://clue.io/

Up-regulated or higher (84):
ATF5 C6orf62 HUNK CPNE3 ARID1A SMC1A CYP2A6 CNKSR1 DKK3 HLA-DRA PTPRC FMO2 APMAP APOE BAP1 GTF2E2 GYPA MEIS3P1 CBX1 MTMR7 IGFBP1 RASGRF1 BBIP1 SLC2A6 ELK1
EDEM3 NPAS1 NRTN NPM1 EDA VCAM1 CCNA2 GTF2F1 CCND2 BCL7C MYDGF CEP135 NOTCH1 NSUN6 DSTNP2 EPB41L1 ATAD2 NR2F6 GOLGA1 RARB DPM3 KCNK10 ALDH1B1 DR1 CMAS
PROS1 EDDM3B CEACAM5 QTGAL CA5BP1 APOA1 COL1A1 COPS8 GADD45A ARSD ST3GAL6 IL1R1 TMEM230 SLC5A6 NRSN2 SRCAP NR3C1 CDKN2A MRPL24 ATP6V0A2 COPS7B CORO1A NPAS2 AKR1C2 NEU2
CALCRL HUS1 ECEL1 ANGEL2 FBL WWC2 ADRA2A CD40 GHR

Down-regulated or lower (83):
- ABHD17A (abhydrolase domain containing 17A, depalmitoylase)
- ACTR5 (actin related protein 5)
- ADGRE3 (adhesion G protein-coupled receptor E3)
- AGER (advanced glycosylation end-product specific receptor)
- AKT3 (AKT serine/threonine kinase 3)
- ALX3 (ALX homeobox 3)
- AMH (anti-Mullerian hormone)
- ARFIP1 (ARF interacting protein 1)
- ARIH2 (ariadne RBR E3 ubiquitin protein ligase 2)
- ASGR1 (asialoglycoprotein receptor 1)
- ASXL2 (ASXL transcriptional regulator 2)
- ATP2A3 (ATPase sarcoplasmic/endoplasmic reticulum Ca2+ transporting 3)
- ATP6V1D (ATPase H+ transporting V1 subunit D)
- AURKA (aurora kinase A)
- BCL2L1 (BCL2 like 1)
- BMP1 (bone morphogenetic protein 1)
- BMP5 (bone morphogenetic protein 5)
- C8A (complement C8 alpha chain)
- CAPZA2 (capping actin protein of muscle Z-line subunit alpha 2)
- CCL18 (C-C motif chemokine ligand 18)
- CCL5 (C-C motif chemokine ligand 5)
- CD52 (CD52 molecule)
- CDK5RAP3 (CDK5 regulatory subunit associated protein 3)
- CNOT4 (CCR4-NOT transcription complex subunit 4)
- CYP1A1 (cytochrome P450 family 1 subfamily A member 1)
- DAXX (death domain associated protein)
- DBP (D-box binding PAR bZIP transcription factor)
- DDOST (dolichyl-diphosphooligosaccharide--protein glycosyltransferase non-catalytic subunit)
- DDX5 (DEAD-box helicase 5)
- DMAC2L (distal membrane arm assembly component 2 like)
- DNASE1L1 (deoxyribonuclease 1 like 1)
- DPF2 (double PHD fingers 2)
- DSCC1 (DNA replication and sister chromatid cohesion 1)
- DUSP4 (dual specificity phosphatase 4)
- EBAG9 (estrogen receptor binding site associated antigen 9)
- EED (embryonic ectoderm development)
- EIF1 (eukaryotic translation initiation factor 1)
- EIF2AK1 (eukaryotic translation initiation factor 2 alpha kinase 1)
- ELF5 (E74 like ETS transcription factor 5)
- ENTPD1 (ectonucleoside triphosphate diphosphohydrolase 1)
- EPRS1 (glutamyl-prolyl-tRNA synthetase 1)
- FAM13A (family with sequence similarity 13 member A)
- FBN1 (fibrillin 1)
- FKBP1A (FKBP prolyl isomerase 1A)
- FLJ11292
- GABRG2 (gamma-aminobutyric acid type A receptor subunit gamma2)
- GATA3 (GATA binding protein 3)
- GLOD4 (glyoxalase domain containing 4)
- GNPDA1 (glucosamine-6-phosphate deaminase 1)
- GPR161 (G protein-coupled receptor 161)
- GPR65 (G protein-coupled receptor 65)
- HBEGF (heparin binding EGF like growth factor)
- HLTF (helicase like transcription factor)
- HR44
- IKBKB (inhibitor of nuclear factor kappa B kinase subunit beta)
- ILK (integrin linked kinase)
- JADE2 (jade family PHD finger 2)
- KIAA0509
- KYAT3 (kynurenine aminotransferase 3)
- LINC00574 (long independently transcribed non-coding RNA 574)
- LINC01565 (long independently transcribed non-coding RNA 1565)
- LYRM1 (LYR motif containing 1)
- MMP2 (matrix metallopeptidase 2)
- MVB12B (multivesicular body subunit 12B)
- MYO1F (myosin IF)
- NIPSNAP1 (nipsnap homolog 1)
- NUP133 (nucleoporin 133)
- OXCT1 (3-oxoacid CoA-transferase 1)
- S100A13 (S100 calcium binding protein A13)
- SH3BP5 (SH3 domain binding protein 5)
- STAT5B (signal transducer and activator of transcription 5B)
- TIMM17B (translocase of inner mitochondrial membrane 17B)
- TMEM242 (transmembrane protein 242)
- TOP2A (DNA topoisomerase II alpha)
- TP53BP2 (tumor protein p53 binding protein 2)
- TRAPPC6A (trafficking protein particle complex subunit 6A)
- TSPAN4 (tetraspanin 4)
- TUBB6 (tubulin beta 6 class V)
- UBE2L6 (ubiquitin conjugating enzyme E2 L6)
- UBE3B (ubiquitin protein ligase E3B)
- UBE3C (ubiquitin protein ligase E3C)
- UGDH (UDP-glucose 6-dehydrogenase)
- ZC2HC1C (zinc finger C2HC-type containing 1C)
